Set: BB-73-ZW70_10uM
Species: Homo sapiens
Database: Harmonizome dataset NIBR DRUG-seq U2OS MoA Box Gene Expression Profiles
Description: Dose=10uM (Novartis)
Set type: drug perturbation
Association: gene-drug perturbation associations by differential expression of gene following drug perturbation
Measurement: gene expression by RNA-seq

Increased expression (55):
- RPLP2 (ribosomal protein lateral stalk subunit P2)
- FKBP1A (FKBP prolyl isomerase 1A)
- RPL10A (ribosomal protein L10a)
- KRT17 (keratin 17)
- RPS5 (ribosomal protein S5)
- RPS9 (ribosomal protein S9)
- CUTA (cutA divalent cation tolerance homolog)
- COX8A (cytochrome c oxidase subunit 8A)
- FAU (FAU ubiquitin like and ribosomal protein S30 fusion)
- BLVRB (biliverdin reductase B)
- HSD17B10 (hydroxysteroid 17-beta dehydrogenase 10)
- RPS15 (ribosomal protein S15)
- LGALS1 (galectin 1)
- RPL18A (ribosomal protein L18a)
- C19orf33 (chromosome 19 open reading frame 33)
- NDUFB7 (NADH:ubiquinone oxidoreductase subunit B7)
- CENPM (centromere protein M)
- RPL37A (ribosomal protein L37a)
- MYL6 (myosin light chain 6)
- NDUFS8 (NADH:ubiquinone oxidoreductase core subunit S8)
- APRT (adenine phosphoribosyltransferase)
- NDUFA11 (NADH:ubiquinone oxidoreductase subunit A11)
- RPL28 (ribosomal protein L28)
- POLR2I (RNA polymerase II subunit I)
- S100A9 (S100 calcium binding protein A9)
- SCAND1 (SCAN domain containing 1)
- UBA52 (ubiquitin A-52 residue ribosomal protein fusion product 1)
- POLR2L (RNA polymerase II, I and III subunit L)
- SSR4 (signal sequence receptor subunit 4)
- ECI1 (enoyl-CoA delta isomerase 1)
- GSTP1 (glutathione S-transferase pi 1)
- RPS14 (ribosomal protein S14)
- PSMB6 (proteasome 20S subunit beta 6)
- C12orf57 (chromosome 12 open reading frame 57)
- TNNI3 (troponin I3, cardiac type)
- MZT2B (mitotic spindle organizing protein 2B)
- DHPS (deoxyhypusine synthase)
- ROMO1 (reactive oxygen species modulator 1)
- YIF1A (Yip1 interacting factor homolog A, membrane trafficking protein)
- RPS18 (ribosomal protein S18)
- HSPB1 (heat shock protein family B (small) member 1)
- COX5B (cytochrome c oxidase subunit 5B)
- NENF (neudesin neurotrophic factor)
- NDUFA13 (NADH:ubiquinone oxidoreductase subunit A13)
- ELOB (elongin B)
- ANAPC11 (anaphase promoting complex subunit 11)
- VPS28 (VPS28 subunit of ESCRT-I)
- RPS11 (ribosomal protein S11)
- CDC20 (cell division cycle 20)
- CYB5R3 (cytochrome b5 reductase 3)
- PHPT1 (phosphohistidine phosphatase 1)
- MPG (N-methylpurine DNA glycosylase)
- DGCR6L (DiGeorge syndrome critical region gene 6 like)
- RPL35 (ribosomal protein L35)
- SYTL1 (synaptotagmin like 1)

Decreased expression (7):
GLYR1 DHRS2 CHORDC1 GREM1 RNF20 BLOC1S5 DGKA
